Organism: Homo sapiens
Source: Harmonizome dataset LINCS L1000 CMAP Chemical Perturbation Consensus Signatures
Set type: small molecule perturbation
Association: gene-small molecule associations by differential expression of gene following small molecule perturbation
Measurement: gene expression by L1000 assay

Increased expression (55):
LYN, SLC45A2, PLCB3, BIRC7, ENOSF1, VGF, KMO, AOC3, ARR3, STAT5B, TP63, WFDC1, NEURL1, WHRN, PNMT, ESR2, UNC13A, ZC2HC1C, CETN1, PTGIR, WFDC8, MYH11, RRH, MRPS2, TNS1,
KCNMB1, PCDHA5, ADCYAP1R1, KIF17, MSI1, KCNJ5, CLDN14, COXFA4L2, ZNF132, GUCY1A2, CACNB2, PTPN13, TMEM47, ATF2, G6PC2, RUNX3, ACTG2, CFAP74, CASP10, KRT31, TSR2, KCND3, GPR45, HIBCH, MCCC2,
APOLD1, CNDP2, CHMP4A, NR0B1, EDNRB

Decreased expression (51):
- MAP4K4 (mitogen-activated protein kinase kinase kinase kinase 4)
- VPS28 (VPS28 subunit of ESCRT-I)
- EIF3F (eukaryotic translation initiation factor 3 subunit F)
- CNKSR1 (connector enhancer of kinase suppressor of Ras 1)
- NRBP1 (nuclear receptor binding protein 1)
- SLC35B1 (solute carrier family 35 member B1)
- USP3 (ubiquitin specific peptidase 3)
- PAXBP1 (PAX3 and PAX7 binding protein 1)
- ME3 (malic enzyme 3)
- PXMP2 (peroxisomal membrane protein 2)
- HSPA8 (heat shock protein family A (Hsp70) member 8)
- VPREB1 (V-set pre-B cell surrogate light chain 1)
- ANPEP (alanyl aminopeptidase, membrane)
- PACS2 (phosphofurin acidic cluster sorting protein 2)
- CPSF1 (cleavage and polyadenylation specific factor 1)
- SLC16A5 (solute carrier family 16 member 5)
- UXS1 (UDP-glucuronate decarboxylase 1)
- CDC42 (cell division cycle 42)
- PUF60 (poly(U) binding splicing factor 60)
- LRRC8E (leucine rich repeat containing 8 VRAC subunit E)
- SNX17 (sorting nexin 17)
- ACAA1 (acetyl-CoA acyltransferase 1)
- UBE2J1 (ubiquitin conjugating enzyme E2 J1)
- MVB12B (multivesicular body subunit 12B)
- SFSWAP (splicing factor SWAP)
- ANXA3 (annexin A3)
- MRC2 (mannose receptor C-type 2)
- CANT1 (calcium activated nucleotidase 1)
- DAXX (death domain associated protein)
- TEX10 (testis expressed 10)
- SQSTM1 (sequestosome 1)
- LILRP2 (leukocyte immunoglobulin-like receptor pseudogene 2)
- INTS14 (integrator complex subunit 14)
- PARP6 (poly(ADP-ribose) polymerase family member 6)
- C8orf33 (chromosome 8 open reading frame 33)
- IFITM3 (interferon induced transmembrane protein 3)
- RPIA (ribose 5-phosphate isomerase A)
- BLVRB (biliverdin reductase B)
- CAMTA1 (calmodulin binding transcription activator 1)
- CD9 (CD9 molecule)
- UIMC1 (ubiquitin interaction motif containing 1)
- KRT19 (keratin 19)
- ENTPD4 (ectonucleoside triphosphate diphosphohydrolase 4)
- SCNN1A (sodium channel epithelial 1 subunit alpha)
- STMN4 (stathmin 4)
- RPL15 (ribosomal protein L15)
- TMPRSS2 (transmembrane serine protease 2)
- USP13 (ubiquitin specific peptidase 13)
- WDR45B (WD repeat domain 45B)
- ZNF250 (zinc finger protein 250)
- CDC20 (cell division cycle 20)

Gene list: BRD-K24243182
